Screen: Cell-essential and growth restrictive genes in APK-1
Species: Homo sapiens
Database: BioGRID ORCS
Description: Genes with a significant Mageck neg score are cell essential in the APK-1 cell line|Genes with a significant Mageck pos score are growth restrictive in the APK-1 cell line
Cells: APK-1 (Primary Effusion Lymphoma Cell Line)
Setup: Timecourse, 16 Days
Phenotype: cell proliferation
Library: Brunello (human) (CRISPRn, knockout, Cas9)
Format: Pool, positive and negative selection
Genes scored: 18884
Analysis: MaGeCK
Hit criterion: Score.2 (FDR) < 0.05
Study: Manzano M (2018), PMID 30111820

Hits (808):
PSMG3, MAT2A, MCL1, POLR3H, PHF5A, CCND2, SOD1, RPL18, RPL6, GPN2, PSMB4, INTS1, RPS13, TANGO6, RPS20, RPL23A, TUBB, CCT7, RPL13, ATP6V0C, EIF2S3, DNA2, TAF1C, PSMA5, RPL37,
MARCHF5, YRDC, U2AF1, RPF2, PRIM1, VCP, RPL19, NUTF2, SPDYE6, PHB2, RPL31, RPL17, SMU1, POLR2L, ANAPC11, DPH3, IMP3, RPS11, TRRAP, CIAO3, POLR2F, EEF1A1, LSM2, HSPA5, VARS1,
GFER, HSCB, UBE2T, COX17, RPS3A, IARS2, PRELID3B, CCT4, PRPF19, SNRNP25, PSMD12, SNRPF, HAUS5, CCDC28A-AS1, UBL5, MRPS16, ALDOA, NLE1, MRPS12, RPS8, SNRPD2, ZNF626, ECD, HSPA8, PRMT1,
EXOSC8, ATP5F1D, WASHC1, INTS11, RPLP0, TOP2A, CDC37, RPL17-C18orf32, METAP2, RPS18, RPS27A, HSPE1, PPP4C, SPDYE2, PPP1R10, GTPBP4, EFTUD2, RANGAP1, THAP11, NPIPB3, CDT1, EP300, RPS15A, PLK1, PSMA4,
PSMC4, EIF6, GPN1, ZPR1, GLRX5, IMP4, ISY1, GEMIN8, ELOB, RPS14, RPL7, PAFAH1B1, ATP5F1A, AK6, RPL27, NDUFA1, PHAX, RAN, DDX27, PCBP1, EIF2B3, DDX54, DTYMK, SMG1, UQCRC1,
NDUFV1, YARS1, HIRA, RPAIN, RFC2, TUT1, DNM2, SNRPD3, CENPM, MDM2, UBE2Q1, TAFAZZIN, POLR2A, SNRPA1, EXOSC9, DDX23, SMC1A, PSMD6, PELP1, GINS2, PCNA, SRSF2, HMGCS1, DUT, LTO1,
ENO1, DDX20, XPO1, LRRC37A, RUVBL1, CENATAC, MRPL10, EXOSC4, BUD31, CDK1, MRPL57, RPS17, KARS1, RPS10, MCM7, FBL, MYC, ABHD17A, PGAM1, NCAPD3, MRPS34, NPIPA1, MAK16, LUC7L3, PSMA6,
CIAO1, CDK2, PSMD3, PES1, IDH3A, TUBGCP3, THOC5, NIP7, POLE2, AURKAIP1, CLTC, PSMA3, SUPT16H, RPL35A, DDX10, RPP21, MRPS21, MARS2, RPL10, TWNK, ALAS1, PRMT5, MYB, IPO13, USP7,
POT1, VMP1, AP2M1, EIF3D, ATP6V1F, CAPZB, HEATR1, CENPO, EIF3C, TIMM10, SRSF7, CHERP, RPL41, CYCS, DNAJC17, GART, ESPL1, CENPK, UBA1, TRIAP1, ORC1, MOCS3, GOLGA6L1, TICRR, HARS1,
FAU, TAF6L, RPL11, IK, TCP1, TELO2, HUWE1, ARCN1, HMGA1, SRSF1, MRPL34, SETDB1, NAPA, SNRNP40, TIMM13, RPL36, YARS2, CENPI, NOP56, HAUS8, SINHCAF, TRAIP, ATP6V0B, AP2S1, RPL8,
FAM50A, KPNB1, DARS1, USP39, RPSA, GTF2H1, PRELID1, RPL15, 729574, EARS2, RPL21, SFPQ, HCFC1, ATP6V1B2, RPTOR, NCAPG2, TBL3, NDC1, PGS1, TAF1B, CCT5, ITPK1, DDX18, WDHD1, NOB1,
NHP2, SPDYE2B, RPL32, RAD51C, ANKRD49, RPA1, RPL5, TRAPPC11, OR4F4, RPS16, GARS1, TUFM, RPL9, RPL37A, GNL3, RUVBL2, TOMM40, NUDT21, WDR18, XRCC6, COPA, TRIM49C, RNPC3, TP53RK, VPS25,
MED17, HMGCR, COPE, FPGS, PDCL, ALG2, POLR1D, DCTN5, DUX4, EHMT2, CLNS1A, MRPS18A, PGK1, ZCRB1, ORC6, POLR3K, MARS1, PWP2, VPS13D, DNAJC11, MRPL4, RPL18A, TINF2, LSM12, CDK9,
RTCB, RFC3, DAD1, TAF6, QARS1, RPL12, MFN2, RPA3, CRNKL1, CCT6A, FTSJ3, POLR2C, RPS9, TMX2, DTL, NOL12, PSMC2, CYC1, BUB3, NCAPG, RPL35, ATP6V1A, NPLOC4, IRF4, EIF4E,
SS18L2, PSMD7, SNUPN, VPS33A, GFPT1, MED4, SKP1, GALNT13-AS1, NAA10, MIS18A, GAPDH, PSMB2, METTL3, RPL7L1, POLD1, COPS2, ATP5F1E, RNGTT, CD2BP2, SF3B2, MED14, RRP9, XAB2, DHODH, LSM5,
MED19, EIF4A3, PSMD8, LIPT1, UBE2I, SUPT4H1, IGBP1, BPTF, ALG13, GTF3A, RPL30, HNRNPC, PRPF39, PRPF4, NELFB, SNRPC, EIF2B4, H1-4, ATIC, STAG1, WDR33, AK2, NSMCE3, SMG8, RPS23,
NEDD8, EIF3B, UTP15, EMC6, MTHFD1, MAD2L1BP, SNRNP200, NDUFS5, DHFR, RFK, MED12, EIF2B5, SGF29, PDCD5, MRPL41, TPT1, IARS1, PSMB1, FAM25G, HSPA9, KANSL3, NIPBL, SF3B5, FARS2, STRAP,
RPLP2, MRPL54, NDUFB7, RPS4X, SOD2, CDC73, WDR36, RPRD1B, ACTR2, RPL36AL, RPL27A, DOLK, MICOS10, RCL1, SMC2, ATP1B3, SRRM2, NPIPB6, CWC22, PSMD14, EIF3I, LRPPRC, MCM5, NAT10, G6PD,
TERF2, DDX3X, EXOSC6, COG3, RPS19, NDUFS1, SLC52A2, EIF4B, KRT8, CHTOP, RFC5, LAMTOR2, ACTB, HSPD1, NOC4L, VPS51, HAUS6, SDHD, MRPS14, MPV17L2, CTU2, SUPT5H, FUBP1, EIF4A1, TSR3,
RARS1, XPO5, ADSL, ASH2L, WDR73, DCAF7, TPI1, DHX9, CHD4, CDCA8, MTREX, ARPC4, RPS6, RAD21, NUBP1, PAPOLA, PPP1R15B, IMPDH2, TARS2, NDUFAF8, TSLIG1, TAF8, THOC6, GOLGA8K, ISCA2,
RPL3, CNOT3, FARSA, TOP1, DBR1, DCTN2, NOP58, SEC61A1, RABGGTB, OGT, ADRM1, STX4, SMG5, SAMM50, PABPC1, SF3B3, UXT, FCF1, KANSL2, PNPT1, RPS7, AHCY, YKT6, UBE2C, SNRNP35,
PTCD3, NSF, XRCC5, UTP20, MMS19, EIF4G1, KIF11, SYS1, CDC45, TRAPPC4, EXOSC2, PRORP, UMPS, H2AC13, SARS2, NOP14, DCAF1, TIMELESS, EIF3E, GTF2A2, NELFCD, RAD9A, PHB1, CFAP298, AQR,
VPS16, DPAGT1, RPP30, TAF7, HNRNPU, UBTF, NUP35, ACO2, EMG1, SDHB, SUPT20H, ZNF653, PTPMT1, ADAMTSL4, DIS3, TUBA1B, ABCF1, WDR43, PMVK, AFG2A, MCM2, BRD2, EEF2, BATF, BIRC5,
SEC13, MRPL20, CHMP3, THOC3, RPL38, RECQL4, NPIPA2, POP1, ESF1, RPL34, HAUS4, KTI12, INTS14, XRCC3, NOP16, TADA1, NR2C2AP, LSM4, SPOUT1, ZCCHC9, TIMM9, NSL1, ELAVL1, UTP4, LRR1,
RPA2, RPL4, POLR2E, MRPL21, MED9, PLA2G10, TOPBP1, DAXX, WDR3, RACK1, POLR3A, URI1, IFITM3, DKC1, POLR2J, AIRIM, RPE, SEH1L, SRBD1, MDN1, POLR2K, FLI1, MRPL17, PMF1-BGLAP, NXF1,
PSMB7, CDRT15P3, SPRR2B, MRPL52, SRP54, MVD, PMPCA, NARS1, EIF2S1, PCID2, POLE, TBCD, DDX55, RPL26, H2AC15, GINS3, BRIX1, CDIN1, GOSR2, SULT1A4, RPS5, EEF1G, NUP155, NOP9, AGAP4,
RNPS1, RCE1, PFDN2, CCT3, RPS25, GET3, EIF1AX, LARS2, FEN1, EIF3CL, FDXR, UROD, POLR1B, POLR1H, POLR1C, HNRNPH1, COX15, SMC3, TOP1MT, COA6, AFG2B, HSD17B10, CMPK1, SHQ1, FDX2,
CCNA2, AURKB, DDX47, SIN3A, PRPF8, HAUS7, CDCA5, ALYREF, PA2G4, MYL6B, CARS1, DHX15, BCL2L2-PABPN1, SNRPG, AARS1, RFX5, NOL10, MED6, ELAC2, METAP1, TUBGCP2, CAMLG, ITGB7, RRM1, COG4,
ETF1, CDK4, CPSF3, SNRPE, UTP18, FAM25C, RRM2, GTF2H4, DGCR8, PRPF38B, DONSON, ARFRP1, COA7, ELL, GPAA1, PRIM2, MRPL38, NUDCD3, WDR59, MED10, SLC61A1, EIF3A, NUS1, EIF2S2, CTC1,
GNG5, UBAP1, SKP2, POLR1F, SSRP1, SMG6, HMGB1, NOP10, COX7B, PSMD4, SUPT6H, NMT1, RBX1, TEX10, GTF2F2, MED8, NAA50, MRPL18, RPL24, COQ2, ALG1, CNOT1, TOP3A, ATP6V1G1, HSPA14,
NDUFB10, PTMA, SSU72, USP37, HNRNPL, RPS21, MRPS26, NADK, ZMAT5, SLC35B1, POP4, POLD2, AIFM1, RPP25L, CT47A5, SLC25A44, ORMDL2, POLRMT, AURKA, ELP1, GABPA, SNRPD1, NAA25, SPDL1, EIF3G,
RTEL1, TIMM29, TRMT5, CLEC18C, ATXN2L, LSM6, RPS24, RNMT, TUBG1, PRPF31, ERCC3, EXOSC5, SF3A1, NMNAT1, NDUFB9, INTS5, CHCHD4, TOMM22, IL6ST, YJU2, GUK1, GEMIN4, ABT1, ATP6AP1, WDR12,
IMMT, THG1L, SMARCD1, ZBTB39, PGD, ZNHIT2, RHPN1, GBF1
